Organism: Homo sapiens
Source: Enrichr library LINCS L1000 Chem Pert
Set type: genes differentially expressed after treatment with a drug or compound
Resource: https://clue.io/

Up-regulated or higher (56):
ABCA5, ABCA6, ACIN1, AGER, ALDH18A1, ALPG, AP2S1, APOA1, ASCL1, ATP5PO, BAHCC1, CASKIN2, CCNC, CDC27, CEP170, CFAP68, CHML, CMAS, CORO1A, CPNE3, CUL5, CUL9, CYLD, EPS8L1, EPS8L2,
FOXJ3, GYG2, IGF1R, IL16, INTS9, INVS, IPO9, ITGA10, ITGA8, ITGB1BP1, ITGB4, LAMB4, MELK, NCR1, NR3C1, PIGH, PRPF4, PTK2B, PWP1, RAB11B, REEP4, RNF34, ST8SIA2, STUM, TEX41,
TICAM1, VAT1, XPNPEP2, ZNF93, ZRSR2, ZZEF1

Down-regulated or lower (21):
- ABHD2 (abhydrolase domain containing 2, acylglycerol lipase)
- ACO2 (aconitase 2)
- APOC4 (apolipoprotein C4)
- ASGR2 (asialoglycoprotein receptor 2)
- BMP3 (bone morphogenetic protein 3)
- BRCA2 (BRCA2 DNA repair associated)
- BTC (betacellulin)
- CDC14A (cell division cycle 14A)
- CDK13 (cyclin dependent kinase 13)
- DNAJC6 (DnaJ heat shock protein family (Hsp40) member C6)
- ENPP4 (ectonucleotide pyrophosphatase/phosphodiesterase 4)
- IL13RA1 (interleukin 13 receptor subunit alpha 1)
- NRF1 (nuclear respiratory factor 1)
- PODXL (podocalyxin like)
- POLR3F (RNA polymerase III subunit F)
- PTGDR (prostaglandin D2 receptor)
- PTPRC (protein tyrosine phosphatase receptor type C)
- SKP1 (S-phase kinase associated protein 1)
- SLC38A6 (solute carrier family 38 member 6)
- SLC38A7 (solute carrier family 38 member 7)
- SNAPC3 (small nuclear RNA activating complex polypeptide 3)

Gene set: CPC006 SW620 6H-16beta-bromoandrosterone-11.1
